Gene list: CPC013 A549 24H-s1249-10.0
Species: Homo sapiens
Database: Enrichr library LINCS L1000 Chem Pert
Set type: genes differentially expressed after treatment with a drug or compound
Resource: https://clue.io/

Up-regulated or higher (113):
ABCA1, ACAA2, ADRA2A, ADRA2B, AKR1B1, AKR1C3, ALPK1, AP1M2, APOE, ARPC2, ASB4, ASXL2, ATG9A, ATP2B1, ATP5F1D, ATXN1, ATXN10, CALU, CAPZA2, CASC3, CASP1, CCHCR1, CCL17, CD80, CDC42EP4,
CDK16, CEP68, CHRNA5, CLU, CMAS, COL4A3, COLGALT2, CST6, CYP1A2, CYP4A11, DCAF11, DDB1, DDX28, DDX31, DICER1, DIPK2B, DKK3, DNAI2, DTNB, EDEM3, EIF6, ENSA, FAM135A, FRMPD1, HADHA,
HDC, HEBP1, HK1, HLF, HLTF, HNRNPAB, HTR3A, HUNK, HUS1, IGKC, ITCH, ITM2B, KCNK5, KIAA0319, KIF18B, KLHL26, LHX1, LSM14A, MAP4K5, MCFD2, MIA2, MLN, NIPSNAP1, NOX4, NPAS2,
NPEPL1, NR3C1, NRP1, NRP2, NTRK2, NTRK3, P2RY2, PIGF, PKLR, PNLIPRP1, PNOC, PPP1R14B, PPP2R5D, PREPL, PRNP, PSG1, PSG3, PTMA, PTPRJ, RAB11FIP2, RFC5, RPA1, RREB1, SH3BP5, SHTN1,
SLC5A6, STK38, SYNRG, SYTL2, TCF12, TFEB, TGFBR2, TRAM2, UBQLN2, URI1, XPNPEP2, YRDC, ZSCAN32

Down-regulated or lower (105):
- ABCC8 (ATP binding cassette subfamily C member 8)
- ACOT13 (acyl-CoA thioesterase 13)
- ACSL5 (acyl-CoA synthetase long chain family member 5)
- ACTL8 (actin like 8)
- ADCY2 (adenylate cyclase 2)
- ADGRB3 (adhesion G protein-coupled receptor B3)
- AFM (afamin)
- AKR1C1 (aldo-keto reductase family 1 member C1)
- ANGEL2 (angel homolog 2)
- APAF1 (apoptotic peptidase activating factor 1)
- APOOL (apolipoprotein O like)
- APPBP2 (amyloid beta precursor protein binding protein 2)
- APRT (adenine phosphoribosyltransferase)
- ARHGDIB (Rho GDP dissociation inhibitor beta)
- ARHGEF40 (Rho guanine nucleotide exchange factor 40)
- ARMC8 (armadillo repeat containing 8)
- ARMH3 (armadillo like helical domain containing 3)
- ASB1 (ankyrin repeat and SOCS box containing 1)
- ASS1 (argininosuccinate synthase 1)
- ATF4 (activating transcription factor 4)
- ATM (ATM serine/threonine kinase)
- ATP5MJ (ATP synthase membrane subunit j)
- BABAM2 (BRISC and BRCA1 A complex member 2)
- BCLAF1 (BCL2 associated transcription factor 1)
- BIRC2 (baculoviral IAP repeat containing 2)
- BTN3A1 (butyrophilin subfamily 3 member A1)
- C2CD2 (C2 calcium dependent domain containing 2)
- CALM1 (calmodulin 1)
- CAMLG (calcium modulating ligand)
- CAPN1 (calpain 1)
- CAPNS1 (calpain small subunit 1)
- CCDC144A (coiled-coil domain containing 144A)
- CD33 (CD33 molecule)
- CD55 (CD55 molecule (Cromer blood group))
- CD84 (CD84 molecule)
- CD86 (CD86 molecule)
- CDH18 (cadherin 18)
- CDKL5 (cyclin dependent kinase like 5)
- CHIC2 (cysteine rich hydrophobic domain 2)
- CHRNA4 (cholinergic receptor nicotinic alpha 4 subunit)
- CLDN9 (claudin 9)
- CNOT8 (CCR4-NOT transcription complex subunit 8)
- COL4A6 (collagen type IV alpha 6 chain)
- CSNK1G1 (casein kinase 1 gamma 1)
- CYP2D6 (cytochrome P450 family 2 subfamily D member 6 (gene/pseudogene))
- DAXX (death domain associated protein)
- DBH (dopamine beta-hydroxylase)
- DEGS1 (delta 4-desaturase, sphingolipid 1)
- DENR (density regulated re-initiation and release factor)
- DNAJC9 (DnaJ heat shock protein family (Hsp40) member C9)
- DUSP7 (dual specificity phosphatase 7)
- EFCAB11 (EF-hand calcium binding domain 11)
- EIF1AX (eukaryotic translation initiation factor 1A X-linked)
- EPAS1 (endothelial PAS domain protein 1)
- EPHB2 (EPH receptor B2)
- EPS8 (EGFR pathway substrate 8, signaling adaptor)
- FGF18 (fibroblast growth factor 18)
- FGFR1 (fibroblast growth factor receptor 1)
- FGFR2 (fibroblast growth factor receptor 2)
- FRAT2 (FRAT regulator of Wnt signaling pathway 2)
- GABBR1 (gamma-aminobutyric acid type B receptor subunit 1)
- GABRA4 (gamma-aminobutyric acid type A receptor subunit alpha4)
- GABRG2 (gamma-aminobutyric acid type A receptor subunit gamma2)
- GAP43 (growth associated protein 43)
- GFI1B (growth factor independent 1B transcriptional repressor)
- GOLGA4 (golgin A4)
- GORASP2 (golgi reassembly stacking protein 2)
- GPATCH3 (G-patch domain containing 3)
- GPLD1 (glycosylphosphatidylinositol specific phospholipase D1)
- GPRASP3 (G protein-coupled receptor associated sorting protein family member 3)
- GRK3 (G protein-coupled receptor kinase 3)
- GSTA1 (glutathione S-transferase alpha 1)
- GTF2A1 (general transcription factor IIA subunit 1)
- GTF2H3 (general transcription factor IIH subunit 3)
- H2AZ2 (H2A.Z variant histone 2)
- HESX1 (HESX homeobox 1)
- HMBS (hydroxymethylbilane synthase)
- HNRNPC (heterogeneous nuclear ribonucleoprotein C)
- IGF2BP2 (insulin like growth factor 2 mRNA binding protein 2)
- ITFG2 (integrin alpha FG-GAP repeat containing 2)
- KIAA0753 (KIAA0753)
- KPNB1 (karyopherin subunit beta 1)
- LSR (lipolysis stimulated lipoprotein receptor)
- MYL9 (myosin light chain 9)
- NPBWR2 (neuropeptides B and W receptor 2)
- OXCT1 (3-oxoacid CoA-transferase 1)
- PGM1 (phosphoglucomutase 1)
- PIGB (phosphatidylinositol glycan anchor biosynthesis class B)
- PLS1 (plastin 1)
- PMP22 (peripheral myelin protein 22)
- PRR5 (proline rich 5)
- PSME2 (proteasome activator subunit 2)
- SLC25A16 (solute carrier family 25 member 16)
- SNHG20 (small nucleolar RNA host gene 20)
- STAT5B (signal transducer and activator of transcription 5B)
- TFDP1 (transcription factor Dp-1)
- TM9SF3 (transmembrane 9 superfamily member 3)
- TOR1A (torsin family 1 member A)
- VIPAS39 (VPS33B interacting protein, apical-basolateral polarity regulator, spe-39 homolog)
- WASF3 (WASP family member 3)
- WDR83OS (WD repeat domain 83 opposite strand)
- YWHAH-AS1 (YWHAH antisense RNA 1)
- ZNF79 (zinc finger protein 79)
- ZNHIT2 (zinc finger HIT-type containing 2)
- ZNHIT6 (zinc finger HIT-type containing 6)
